Organism: Homo sapiens
Source: CM4AI KOLF21J CRISPRi Gene Perturbation Atlas, Harmonizome

Up-regulated genes (277):
SKOR1, TAF13, TEX19, APOD, SPG11, ARR3, CAPNS2, ARSH, C1orf146, NHLRC4, PLCZ1, SOAT2, EPPIN, FNDC5, IGF1, LOXL4, SLC5A1, FGF22, RASGRP3, KLF1, KLK12, POLR1B, GH1, ROPN1B, PGAM4,
SYNE3, YIPF7, CER1, SLC5A9, ALPG, FBXW5, PCDHGA9, OR2H2, DBH, SUPT20HL2, PNMA5, DMRT1, NDUFAF6, TUBGCP2, SYT5, SURF4, ATP6AP2, CCDC187, PCDHB8, DNAH10, CERKL, OR56A3, MRPS14, AQP6, TRIM63,
HSPB6, WIPI1, UNC45B, PRDM1, KIFAP3, SMIM1, SEPTIN12, DHX34, KCNK4, IL16, CTXND1, CACFD1, RNF157, CLDN2, CLIP1, CYP2C18, NR4A2, ADGRE3, C17orf107, SLC6A2, UBQLNL, LY6L, FAM163A, HPCAL4, BTRC,
TMEM220, MAPK10, QNG1, TBX15, SRRM2, RARRES2, C11orf16, KCNT1, STARD6, FNDC9, FUT6, TRAPPC2, C18orf63, PSTPIP1, LY86, CIBAR1, INHBB, GPR146, MAS1, P3H4, TSPAN1, RASD1, OR6J1, ZNF560, PICK1,
ZNF678, OR2A12, PARP3, EIF4E1B, TMIGD2, FUT3, FGF9, CD300LF, ITM2A, GSTA1, GPR35, C11orf96, FAM171A1, ANKRD62, B3GAT3, NPIPA8, CAPN11, TMEM120A, HYPK, SLC30A2, DYNLRB2, GDF15, LAMA4, SULT1C3, TYMP,
NMBR, XKR3, NUGGC, IFT70B, SPMIP9, FGFBP1, CNTF, PRH2, KLHL10, VN1R2, RGPD3, ARHGEF15, TAL2, C2orf66, NR4A3, UBN1, PHOX2A, PRSS54, EFCAB3, ATP6V1B2, RAB36, DNAJB13, TBC1D3L, SERPINA12, CLCNKB,
SP6, CRPPA, LGI1, GLT6D1, TMPRSS6, LVRN, CELF3, ADAMTSL3, TRIM60, SERPINA6, NEFL, OR2A1, CEACAM21, CIBAR2, PNPLA1, SERPINB5, MPZL2, MYCBPAP, PCDHA3, CSNK2A2IP, RAD51AP2, MUC6, PTGIR, C20orf204, ABCA12,
VWA7, RFX5, GLTPD2, GNB1, KCNS2, ADAM12, COLEC12, PSKH2, HBZ, RPUSD1, HMGB4, DLX3, FGF7, ZNF98, HSDL1, HHEX, SRFBP1, SPTSSA, C17orf113, CRYGA, OLIG1, TBPL2, SIDT1, DEFB109B, FTMT,
SUB1, CSH2, TIGIT, ABCA10, DDC, UTP14A, DPEP2NB, GLYATL1B, MAG, SLX1B, FOXL1, VAPA, ERVV-2, FMR1NB, ZNF492, SOX18, KCNA6, ZFX, PTGS2, ISG20, SLC39A5, ARSF, KRTAP9-4, FER1L6, LRTM3,
FOXG1, NPR3, FGF2, RNASE6, ENTHD1, SPINK14, ODR4, CACNG3, GPR55, XCR1, PCBP4, LMX1A, ZFTA, MATN1, IRF5, OTOP2, PHACTR2, ARHGEF18, ZIK1, CHCHD4, TMEM213, CASKIN2, ST3GAL2, VIPAS39, MYH4,
GALNTL5, APOL3, OR2L2, JAML, ALAD, AQP8, SLC41A1, HCK, ATP8A2, PLA2G2F, B3GNT9, GPR62, GATA5, EPHA8, KLHDC10, RAB42, SLC22A25, GPR78, NR1H4, CEP164, ANKRD45, PRRT4, DEPP1, STMND1, TMEM204,
SPINT3, HIC1

Silenced gene: KLF8
